Organism: Homo sapiens
Source: Harmonizome dataset LINCS L1000 CMAP Signatures of Differentially Expressed Genes for Small Molecules
Set type: small molecule perturbation
Association: gene-small molecule associations by differential expression of gene following small molecule perturbation
Measurement: gene expression by L1000 assay

Increased expression (66):
SDC1 VAMP1 ATF3 ADA2 FOS MAOA BSG EIF1 PRG2 CD36 FST HES1 MXI1 RNASE6 GRN PTP4A3 RUBCNL SERPINF1 FGL2 HLA-DQA1 EIF5A IFT57 1060P11.3 ALOX5 CRABP2
H2BC21 TUSC3 MMP9 EGR1 GADD45B COL1A2 NRP1 NUPR1 TPM2 GAS6 GPX3 H2BC8 POSTN SEPTIN2 CLC VEGFA FBN2 ISG15 OLFM4 GULP1 ITM2C RGS5 HTRA1 CD177 ADD3
CA2 PLN JAG1 PFKM CA1 EFEMP1 IGFBP2 SERPINA3 H2BC5 KAT2B CXCL2 HMGN4 H2AC6 H1-10 CD9 TCIRG1

Decreased expression (186):
REST, ACBD3, SPTLC2, KDM2A, RNF4, MFAP1, DNTTIP2, JMJD1C, TGFBR3, RLF, BCL10, NUP98, COIL, MED17, CANT1, ASXL2, UTP3, ZNF217, LRIF1, TMEM97, GPATCH8, CCNA2, CDC25A, SMAD3, ZCCHC2,
YTHDF1, PIK3R1, ZNF189, TSC22D2, GRWD1, ZCCHC8, RNF6, NFIB, BAG5, RIOX1, APPBP2, ADO, NRBF2, GTF2E1, BLMH, NFKBIA, DYRK1A, SETD1B, DNAJB1, LCMT2, CEBPZ, NRIP1, FASTKD5, SCAF8, SLC25A44,
CDKN1B, GSPT2, MEPCE, TNFRSF10B, WIPF2, KEAP1, CDKN2C, SEC24A, KDM5B, KYNU, NFE2L2, DTL, KIF14, DDX28, MGLL, SON, SEC24B, PLAGL2, TRIM32, KPNA2, PPM1D, HOMER1, DUSP10, XBP1, MAPK6,
USP6NL, AHR, MED1, SOX9, CCNF, ZNF200, YTHDF3, RBM15, ISG20L2, MCL1, NOL11, ATF5, SNRK, NPAT, IST1, ARID4B, BRPF1, SLC19A2, PFKP, FADD, LDHB, RGS2, CNOT4, JMJD6, NKX3-1,
TLE1, NUP62, MSH6, SETD5, BAG3, DBF4, RPL36AL, SACS, DICER1, ALKBH1, GAS1, TFF1, FEM1B, JARID2, MED13, DUSP4, CDR2, SLC7A1, SUV39H1, FOSL1, AURKA, RPP38, RANBP6, CHERP, NET1,
RANBP2, KMT5B, MRPS30, KIF2C, HSPA8, CHSY1, MAFF, MRFAP1L1, DNMT3B, ELF1, MYC, TCN1, DUSP6, GOSR1, CEP76, PNMA1, DNAJA1, BAZ1A, GLUL, CDCA4, TMEM11, PRRC2C, PIK3R4, RNF111, IRS2,
SIRT1, NOAZFP, DEFB1, HSPA1A, ZBTB11, TNPO1, MAP3K4, AGR2, TM4SF1, JADE2, SCYL3, RPS11, HSPH1, FAM222B, TP53BP2, NAT1, TOB2, ANKRD17, MTF2, ADNP, RNMT, SLC43A3, ZNF267, TEFM, DKK1,
RRS1, ZNF443, ATF7IP, CDK7, SMG8, WEE1, TIPARP, AFF1, SLC20A1, NUP153, SECISBP2L

Gene list: BRD-K53780220_N-((1H-benzo[d]imidazol-2-yl)methyl)-2-morpholino-9-(thiophen-3-yl)-9H-purin-6-amine_HCC515_6.0_h_10.0_um
